Organism: Mus musculus
Source: Enrichr library SysMyo Muscle Gene Sets
Set type: genes differentially expressed in disease samples or models against controls
Resource: http://sys-myo.rhcloud.com/

Up-regulated or higher (181):
Pfn1, Rpa2, Hmg20b, Bcar1, Angptl4, Pde5a, Trim28, Lig1, Chchd6, Col8a1, Pop1, Rfc4, Rhoa, Zfp513, Mcm6, Asns, Rexo4, Irs2, Arhgap22, Kntc1, Psme3, Man1c1, Espl1, Vcan, Rnf215,
Vars1, Rtl3, Mrps24, Acot7, Akr1b8, Abhd1, Shox2, Spp1, Pbx3, Smarca4, Rassf4, Dcakd, Rfc3, Igfbp3, Rhno1, Pofut2, Rsrc1, Frg1, Coprs, Selenon, Cgas, Myof, Igf2, Cenpp, Tnc,
Pole2, Pde2a, Nrm, Lpar3, Mrpl54, Diaph3, Cenpk, Micall2, Cand2, Mrpl32, Aldh18a1, Ppargc1b, Polrmt, Slc26a2, Dhx35, Ninl, Sdc1, Nt5dc2, Zfp263, Nudt2, Trip13, Ppp1r9a, Cenps, Gins2, Stoml2,
Lgals3, Pycr1, Gbp2b, Agtr2, Lbh, Phlda1, Wdhd1, Pcnx3, Taf1c, Rbm27, Pdap1, Shb, Prim1, Pigf, Tlcd2, Atad3a, Tusc1, Ino80e, Grb2, Pclaf, Furin, Kcnq4, Ranbp1, Morn2, Mdk,
Svil, Cenpw, Prmt2, Tcof1, Rpgr, Ppp1r11, Cdk6, Wdr6, Mettl4, Cdc25b, Atad5, Git1, Ccne1, Cdca7, Nab2, Gpc3, Nxn, Aaas, Coro2b, Cdkn2b, Rbm45, Stil, Ptrhd1, Pkig, Ncstn,
Ddx39a, Gm1976, Hnrnpl, Mycbp, Gemin5, B3gnt5, Ctss, Col1a2, Pdgfa, Evl, Fntb, AI467606, Adam19, Pdgfc, Dctpp1, Mrps22, Mrpl52, Gm266, Ltbp2, Zbtb39, Prpf40a, Twist1, Mcm3, Uhrf1, Gmnn,
Morrbid, Mxra7, Mamdc2, Cacng1, 9130401M01Rik, Cox6a1, Pfas, Ctnna2, Dnmt1, Ccn4, Mcm5, Mtap, Parm1, Scarf2, Enox1, Ikbip, Tubg1, Syce2, Mms22l, Celf4, Cdc6, Abhd17c, Ctu1, Spata24, Tstd2,
Szt2, Plagl1, Ckap4, Hells, Mmp11, Dop1b

Set: MGS1243 Murine age6wk primary myoblast Pax3GFP Mdx v WT GSE15155
Study: GSE15155
